Organism: Mus musculus
Source: Enrichr library SysMyo Muscle Gene Sets
Set type: genes differentially expressed in disease samples or models against controls
Resource: http://sys-myo.rhcloud.com/

Up-regulated or higher (150):
2410006H16Rik Abhd4 Acta1 Acta2 Actc1 Actg2 Ap3d1 Aspn Asz1 Atf5 Atp6v0d1 Atp6v0e2 Baiap2l1 Bbs4 BC022687 Bms1 C1qtnf3 Ca3 Ca6 Ccdc137 Ccdc68 Ccn2 Ccnb1ip1 Cdkn1a Cep19
Chchd10 Cnppd1 Coq9 Cox7b2 Cpeb1 Crcp Crlf2 Cyb561 Cyp2c55 Dazl Dcaf8l Ddit3 Ddx4 Dennd5b Dglucy Dhx16 Dnaja4 Dnajc12 Eda2r Eeig2 Eif3d Eif3g F11r Fat1 Fgf7
Fkbp6 Fos Gadd45a Gdf15 Glipr1 Gpnmb Gramd1c Grina Gtsf1 Gyg1 Has2 Ifitm1 Ipp Klhl22 Klhl41 Krt14 Krt18 Krt8 L3hypdh Ldb3 Lgr4 Lpp Lrrc41 Lrsam1 Magea13
Megf10 Myh1 Myh3 Myhas Myl9 Mylpf Mymk Mymx Myom2 Ncdn Ndn Neb Nupr1 Ogn Pappa Parp10 Pdcd2 Pdlim3 Perp Picalm Pla2g7 Plac8 Plin2 Plk2 Postn
Prpf3 Qng1 Rbm43 Reps1 Rhox5 Rpl39l Rps4l Sash1 Scnm1 Sectm1a Serpinb9g Sgk1 Sirt5 Slc25a31 Slc40a1 Slc47a1 Smg7 Smpdl3a Smpx Snhg12 Spinkl Sqstm1 Srl Stbd1 Sulf2
Supt6 Syce2 Taf7l Tbc1d12 Tcim Tex12 Tex19.1 Tnnc2 Tnnt3 Tpd52l1 Trap1a Trib3 Trmt1 Trnp1 Trp53inp1 Trpv2 Tsc22d3 Tspan13 Ttn Utp4 Vdr Wdr81 Zfas1 Zfp110 Zfp622

Gene set: MGS1035 Murine C2C12 myotube 3d diff 5aza inhibition DNA methylation v WT GSE30192
Study: GSE30192
